Gene set: GSE192663_3_v_2_acly_mouse
Species: Mus musculus (genes given as human orthologs)
Database: Harmonizome dataset RummaGEO Gene Perturbation Signatures
Description: wt th17 + acetate genetic background c57bl/6 wild type cd4+ cells vs acly ko th17 genetic background fl/fl cd4 cre cd4+ cells (RummaGEO, )
Study: GSE192663
Link: https://rummageo.com/term-search?q=GSE192663
Set type: gene perturbation
Association: gene-gene perturbation associations by differential expression of genes across RNA-seq samples from NCBI GEO
Measurement: gene expression by RNA-seq

Increased expression (1083):
ABAT, ABCA5, ABCB1, ABCB6, ABCC5, ABHD16A, ABHD18, ABLIM3, ACADSB, ACO2, ACOD1, ACSL3, ACSL5, ACTG2, ACVR2A, ACYP2, ADAMTS20, ADAMTS9, ADD1, ADD3, ADGRG6, ADRB2, AGAP1, AGL, AGTPBP1,
AHI1, AIRE, AKIP1, ALOX5, ALS2, AMIGO2, AMMECR1, AMOTL1, ANAPC15, ANGEL2, ANK2, ANK3, ANKFY1, ANKH, ANKRD29, ANLN, ANTXR2, AP1S2, AP3M2, APBB2, APLF, APLP2, APOD, AQP4, ARB2A,
AREG, ARFGEF3, ARHGAP10, ARHGAP19, ARHGAP20, ARHGAP29, ARHGAP31, ARHGAP5, ARHGEF11, ARHGEF17, ARL4A, ARL6IP1, ARMCX1, ARMCX4, ARMCX5, ARMCX6, ARMH3, ARRDC3, ARSB, ASAH1, ASAH2, ASF1B, ASPM, ATM, ATP1B1,
ATP6V0A1, ATP8A1, ATP9B, ATR, ATRN, ATXN7, AUNIP, AURKAIP1, AURKB, AVEN, AVIL, AVL9, AZIN2, B3GLCT, BAIAP2, BARD1, BBS2, BEGAIN, BEND5, BEND6, BGN, BICDL1, BIN2, BIRC2, BIRC5,
BLM, BLTP1, BORCS7, BRCA2, BRIP1, BRMS1L, BRPF3, BTBD10, BTBD8, BTBD9, BUB1, C18orf54, C1orf159, C1orf162, C1orf226, C2CD3, C2orf69, CA2, CA8, CABP1, CACHD1, CADM1, CALR, CAMK2D, CAMKMT,
CAPN7, CARMIL1, CASD1, CBY1, CCDC107, CCDC122, CCDC148, CCDC15, CCDC91, CCL22, CCN3, CCNA2, CCNE2, CCNYL1, CD160, CD40, CD46, CD74, CD86, CDC25C, CDC42BPA, CDC42BPB, CDC45, CDC6, CDCA2,
CDCA8, CDK5RAP2, CDKL2, CDKL3, CDKL5, CDKN2B, CDKN2C, CENPI, CENPK, CENPN, CENPO, CENPS, CEP126, CEP128, CEP72, CETN3, CFAP36, CFAP96, CFAP97, CH25H, CHAF1A, CHD1L, CHD3, CHEK1, CHGA,
CHN1, CHRNB3, CHRND, CHST3, CIP2A, CISD2, CIT, CKAP2, CKMT1B, CLCC1, CLCN3, CLCN4, CLCN5, CLDN12, CLGN, CLIP4, CLN5, CLSTN2, CLTB, CLU, CMPK2, CMSS1, CNBD2, CNDP1, CNNM4,
CNTLN, CNTNAP1, COA7, COCH, COG5, COIL, COL25A1, COL5A2, COX6A2, CP, CPA3, CPLANE1, CPNE2, CPSF6, CPSF7, CR1L, CRELD2, CRPPA, CRTC1, CSE1L, CSGALNACT1, CSGALNACT2, CSTF3, CTNNBIP1, CTNND1,
CTSE, CTSS, CXCL9, CYB5D1, CYB5R2, CYFIP1, CYP19A1, CYP2R1, CYP51A1, CYRIA, CYYR1, DACT1, DAG1, DAPK3, DARS1, DAZAP1, DBNL, DCBLD2, DCK, DCTN1, DDB2, DDHD2, DDI2, DDX11, DDX43,
DDX50, DDX59, DENND1A, DENND6A, DEPDC1, DEPDC1B, DGCR8, DGKK, DGLUCY, DHCR24, DHFR, DHRS7, DHRS9, DHX29, DIAPH3, DIS3L2, DKK1, DLGAP5, DLX6, DMC1, DMD, DMXL1, DMXL2, DNAH8, DNAI4,
DNAJB9, DNAJC10, DNM2, DNMT3A, DOCK2, DOCK4, DOK4, DOP1A, DPF1, DPF3, DRC8, DSCC1, DSN1, DSTYK, DTL, DTWD2, DYNC2H1, DYRK4, DZIP3, E2F7, E2F8, EAF2, ECHDC1, ECPAS, ECT2,
EDN1, EEIG1, EEPD1, EFCAB11, EFCAB14, EFCAB3, EFCAB5, EFNB2, EIF2AK2, EIF4G2, ELAVL3, ELOVL2, ELOVL5, ELOVL7, EME1, EML6, EMP1, EMP2, ENAM, ENOX2, ENTPD5, EP400, EPC1, EPHA2, EPM2A,
ERCC6L, ERCC6L2, ERI2, ERMP1, ERO1B, ERRFI1, ESCO2, ESYT2, ETFA, ETV5, EVI2A, EXO1, EXOC4, EXOC6B, F8, FADS1, FADS2, FAM120C, FAM149B1, FAM167A, FAM171B, FAM204A, FAM20C, FAM222A, FAM3B,
FAM76A, FANCB, FANCD2, FANCI, FANCM, FAR1, FBLN5, FBXL2, FBXO4, FECH, FERMT1, FERMT2, FFAR4, FGF13, FGFR1, FGL2, FHIP1A, FIGNL1, FKBP15, FMO5, FN1, FNBP1L, FOSB, FOXM1, FRRS1L,
FRYL, FSD1L, FST, FZD3, FZD4, FZD5, FZD6, GABPB2, GADD45A, GAS2L3, GBF1, GCA, GEN1, GFRA4, GINS3, GINS4, GK5, GLCE, GLE1, GLP1R, GLUL, GNG4, GPAT3, GPC5, GPR137B,
GPR161, GPR27, GPR34, GPR63, GPRC5C, GRAMD1C, GRB10, GRIA3, GRK5, GSTCD, GTF3C5, GTPBP8, GUCY2D, GYS1, GZMH, H3-3B, H3-4, HAP1, HASPIN, HAUS4, HAUS5, HAUS7, HCFC1, HCK, HCN1,
HDAC6, HDAC9, HEATR5B, HEATR9, HEMK2, HERC2, HERC6, HESX1, HEXIM1, HIBCH, HLF, HMCN1, HMGB2, HMGN2, HOMER1, HOXB4, HR, HROB, HS3ST1, HSD17B11, IDE, IDH1, IFIH1, IFNB1, IFT122,
IFT140, IFT172, IFT22, IFT88, IGSF9B, IL12B, IL18R1, IL1RAP, IL1RN, IL20RB, IL33, IL33R, IL9, IMPACT, INA, ING3, ING5, INHBB, INSIG1, INTS4, INTS6L, INVS, IPO9, IQCB1, IQGAP3,
IRF4, IRF7, ISG20, ITFG1, ITGB8, JPT2, KANK1, KANSL1L, KCNC3, KCNJ16, KCNK6, KCTD6, KCTD9, KDM3A, KIAA0513, KIAA1328, KIF11, KIF14, KIF18B, KIF20A, KIF4A, KIF7, KIRREL1, KITLG, KLF2,
KLF6, KLHDC1, KLHDC7A, KLHL27, KLHL32, KNL1, KNTC1, KRCC1, KYNU, LACC1, LAMP3, LANCL2, LCLAT1, LDHB, LDLR, LGR5, LHFPL2, LHX2, LIFR, LIG1, LIPG, LIPH, LMO4, LMO7, LNPK,
LONRF3, LPAR4, LRP11, LRPAP1, LRR1, LRRC45, LRRC49, LRRC51, LRRN3, LSM3, LSM5, LSM6, LYSMD3, MACIR, MAD1L1, MAD2L1, MAGEE2, MAGI3, MAN1A1, MANEA, MANEAL, MANSC1, MAP1A, MAP2, MAP3K15,
MAP6, MARCHF3, MBLAC2, MBNL3, MBTPS1, MCM10, MCM2, MCM4, MCM5, MCM8, MCM9, MCTP1, ME2, MEAF6, MEGF9, MEI4, MELK, METTL4, MEX3B, MICU1, MICU2, MIPEP, MISO1, MLF1, MMAB,
MPV17L, MRAS, MRE11, MREG, MRS2, MRTFB, MTBP, MTFR2, MTHFD1L, MTR, MTSS2, MX1, MXD1, MXD4, MYCBP2, MYH15, MYH7, MYLIP, MYO1D, MYO9A, NAA35, NAGK, NARS2, NBEA, NBEAL1,
NCALD, NCAPD2, NCAPG2, NCAPH, NCKAP1, NCOA1, NCOA7, NDC1, NDC80, NDNF, NDUFAF1, NEIL3, NELFCD, NETO2, NFU1, NFXL1, NGLY1, NIBAN1, NLK, NMNAT1, NOS1AP, NPAS4, NPC1, NPHP1, NPR3,
NPTXR, NRG1, NRIP3, NSD2, NSG1, NSL1, NTN1, NUP107, NUP160, NUP214, NUP93, NUSAP1, ODR4, OGFR, OIP5, OLFML2A, OMA1, OPHN1, ORC1, OSBPL1A, OSGEP, OSGIN2, OSR2, OSTM1, OSTN,
OTX1, OXCT1, P2RX4, P2RY1, P4HA1, P4HB, PACSIN1, PAPOLA, PAPSS1, PAPSS2, PARD3, PARD3B, PARM1, PARP11, PARP12, PARPBP, PAX4, PAXIP1, PBRM1, PCBD2, PCCB, PCLAF, PCNA, PCNT, PCP4,
PCSK1, PDIA4, PDK1, PDLIM5, PDPR, PDSS1, PDXDC1, PENK, PER2, PEX7, PFKFB2, PGAP1, PGD, PGM2L1, PGPEP1L, PHACTR1, PHF19, PHF8, PHKA2, PHKB, PI4KA, PID1, PIGA, PIGK, PIGL,
PIGT, PIH1D1, PIK3R3, PIKFYVE, PITRM1, PJA2, PKD1L3, PKP4, PLAGL1, PLCL1, PLCL2, PLD5, PLEK, PLEKHA1, PLEKHH1, PLK4, PLXNC1, PMF1, PMM2, PNMA2, PNPLA7, POC5, PODN, POGLUT3, POLE,
POLN, POLQ, POLR1A, POLR3B, POR, PPIH, PPIP5K1, PPM1E, PPME1, PPP1R12B, PPP1R3C, PPP6R2, PPT1, PRDM10, PRDM5, PRIM1, PRIM2, PRKAR2B, PRKCA, PRKX, PRMT2, PRNP, PROS1, PRR5L, PRRG1,
PSD3, PSMC3IP, PTGER3, PTGS2, PTK2, PTPRE, PTPRN, PTRHD1, PTS, PWWP3B, PYGO1, QRSL1, QTMAN, RAB11FIP2, RAB15, RAB28, RAB39A, RAB39B, RACGAP1, RAD51, RAD51B, RAD54B, RAD54L, RALGAPA1, RAPGEF2,
RARS2, RASD1, RASGEF1B, RASSF8, RB1, RBAK, RBFOX2, RBL1, RCBTB1, RCBTB2, RCCD1, RDH12, RECQL4, REEP1, RERG, RET, RFC3, RFC5, RFX5, RGL1, RGS22, RHBDL3, RHOBTB3, RHPN1, RIC8B,
RMND5A, RNF103, RNF141, RNF149, RNF150, RNF170, RNF180, RNF227, ROBO3, ROGDI, RPGR, RPP30, RRAGB, RRM1, RRM2, RRM2B, RSAD2, RTEL1, RTKN2, RTN1, RTTN, RXRA, RYBP, SACK1D, SAG,
SASS6, SCAMP5, SCARB2, SCFD1, SCLT1, SCPEP1, SDC3, SEH1L, SEL1L, SEMA6A, SEPTIN8, SERPINC1, SERPINI1, SESN3, SF3B2, SFI1, SFXN4, SGF29, SGK1, SGK3, SGMS2, SGO1, SH2D3C, SHISA3, SHLD2,
SIK2, SIRT1, SIX1, SKA1, SKA2, SKA3, SLAMF9, SLC10A3, SLC12A2, SLC12A6, SLC16A10, SLC17A8, SLC1A1, SLC22A15, SLC25A35, SLC25A40, SLC25A45, SLC26A2, SLC27A2, SLC35A1, SLC39A8, SLC43A3, SLC45A1, SLC5A8, SLC7A8,
SLC8A3, SLC9A9, SLC9D1, SLF1, SMARCA2, SMPD3, SNRK, SNTB1, SNX13, SNX9, SOAT2, SORL1, SORT1, SP100, SP2, SP8, SPAG5, SPATA33, SPATA6, SPC24, SPC25, SPICE1, SPIDR, SPIRE2, SPMIP7,
SPTB, SPTBN2, SRCAP, SRR, SSH2, ST7, ST8SIA4, STAG3, STARD6, STAT1, STAT2, STIL, STK32A, STMN1, STOM, STOX1, STRIP2, STXBP4, STYK1, SUMF1, SUMO3, SYNE1, SYNM, SYNPO2, SYNPO2L,
SYP, TACC1, TACC3, TACR2, TAF7L, TAF9B, TAL2, TANC2, TARS3, TBC1D24, TBC1D32, TBC1D4, TBC1D5, TBC1D8, TBC1D8B, TBCK, TCEA1, TCHH, TDRD7, TGFBRAP1, THBS1, THEM4, THNSL1, THRB, TICRR,
TIMELESS, TLCD5, TLN2, TMCC3, TMED5, TMEFF2, TMEM170B, TMEM237, TMEM260, TMEM266, TMEM67, TMEM8B, TMTC2, TMX1, TMX4, TNC, TNFRSF19, TNFSF15, TNFSF18, TNFSF4, TNFSF8, TNN, TNRC6C, TOB1, TONSL,
TOP2A, TOP3B, TOPBP1, TOR1AIP1, TPPP, TPST1, TRAIP, TRAM2, TRAPPC11, TRAT1, TRDMT1, TRIM59, TRIM9, TRIP13, TRIR, TROAP, TRPM7, TSC22D2, TSGA10, TTBK2, TTC3, TTC32, TTK, TTLL10, TTLL9,
TUBE1, TUBG1, TUBGCP2, TXLNB, TYMS, U2AF1L4, UBA2, UBD, UBE2E2, UBN1, UBN2, UBTD2, UBXN8, UHRF1, ULK2, UNC5B, UPP2, UPRT, USP11, USP37, USP54, UVSSA, UXS1, VAMP2, VAV3,
VCAM1, VCF2, VGF, VIRMA, VOPP1, VPS13B, VPS13D, VPS35, VPS45, VPS72, VRK3, WARS2, WASF1, WASHC5, WDPCP, WDR11, WDR19, WDR41, WDR47, WDR62, WDR7, WIPF3, WNT10A, WRN, XAF1,
XRCC1, XRCC2, XRCC5, XYLT1, YEATS4, YIPF6, ZBTB37, ZC3H12C, ZC3H6, ZCWPW1, ZFAT, ZFP3, ZFP57, ZGRF1, ZHX2, ZHX3, ZKSCAN7, ZMAT1, ZMYM6, ZNF236, ZNF367, ZNF414, ZNF438, ZNF512B, ZNF532,
ZNF608, ZNF704, ZNF76, ZRANB3, ZSCAN21, ZSCAN29, ZSWIM9, ZWILCH

Decreased expression (1090):
ABCB10, ABCB9, ABCG1, ABHD14B, ABLIM1, ABLIM2, ACAA2, ACACB, ACE, ACLY, ACP5, ACSBG1, ACSL6, ACTG1, ACTN1, ACVRL1, ADAM22, ADAMTS14, ADAMTS4, ADAMTS6, ADAMTSL5, ADARB1, ADCY6, ADGRD1, ADGRL1,
ADH1C, ADH4, ADH7, ADORA2B, ADSS1, AFDN, AIF1, AIF1L, AIG1, AJM1, AK3, AKIRIN2, ALDOA, ALDOC, ALPK2, AMER1, AMH, AMOT, AMPD2, ANGPTL2, ANKRD13B, ANKRD55, ANO1, ANXA6, APAF1,
APBB1, APOO, ARHGAP23, ARHGEF10, ARHGEF25, ARHGEF40, ARIH1, ARL14EP, ARL4C, ARL5C, ARL8A, ARRB2, ARSK, ASB16, ASB2, ATG9B, ATMIN, ATP10A, ATP2B4, ATP4A, ATP6V0D2, ATP6V0E2, ATXN1, ATXN3, B3GALT2,
B3GNT3, B3GNT4, B4GALNT4, B4GALT1, B4GALT2, BAG2, BAG3, BATF, BAZ2A, BBS4, BCAN, BCL2L14, BCL2L15, BCL3, BCL6B, BCL9, BCOR, BDH2, BEND4, BFAR, BID, BLVRB, BMF, BMP7, BNIP3,
BNIP3L, BOLA2B, BPNT2, BRI3, BRI3BP, BSG, BSPRY, BTN2A2, C1orf52, C1RL, C1S, C21orf91, C3orf18, C5orf34, C6orf120, C6orf141, C9orf50, CA5B, CACNA1H, CACNB1, CALY, CAND2, CAPSL, CARD19, CASP6,
CASS4, CASTOR1, CATSPERZ, CAVIN1, CAVIN4, CBL, CBLB, CBS, CBX7, CCDC117, CCDC63, CCDC85C, CCN1, CCN4, CCND2, CCNG2, CCR1, CCR4, CCR6, CCR7, CCR8, CD101, CD24, CD247, CD27,
CD274, CD28, CD3G, CD4, CD40LG, CD48, CD63, CD7, CD72, CD80, CD83, CD84, CD8B, CD9, CDC14B, CDC26, CDC34, CDH17, CDH23, CDK18, CDK9, CDKN1A, CDKN2D, CEBPA, CELF4,
CEP97, CERCAM, CFAP144, CFAP418, CHCHD5, CHD7, CHIT1, CHKA, CHMP1B, CHRM4, CHST11, CHST12, CHSY1, CIAO1, CILP2, CIROP, CISD3, CKAP4, CKB, CLDN4, CLIC4, CLYBL, CMIP, CMKLR1, CMTM8,
CMYA5, CNIH3, CNN3, COA4, COL15A1, COMT, COPZ2, COQ10B, CORO2A, COX20, COX4I1, COX4I2, COX7A1, COX7A2L, CPA2, CPNE3, CPNE6, CPXM1, CRIM1, CRISPLD2, CRMP1, CRTC2, CRTC3, CSF2, CSK,
CSNK1E, CSNK2A2, CSNK2B, CSRP2, CST7, CTBP2, CTLA4, CTSC, CTSZ, CWH43, CXCR3, CXCR5, CXCR6, CYFIP2, CYP11A1, CYP1B1, CYP2S1, CYTH4, CYTIP, DAB2IP, DAP, DAPP1, DBN1, DBNDD2, DCPS,
DCTPP1, DDN, DENND11, DENND3, DGAT2L6, DGKA, DGKG, DIMT1, DLEU7, DLG3, DLG4, DNAH12, DNAI3, DNM1, DNTT, DOCK5, DOCK7, DOK5, DPY19L3, DRC10, DSE, DUSP11, DUSP22, DUSP3, DYRK2,
DYRK3, DYSF, ECI1, ECM1, EEF1G, EFNA3, EGFL7, EGLN3, EHBP1L1, EIF1AX, EIF4E, EIF4E3, EIF4EBP2, ELAVL4, ELF4, ELFN2, ELOVL6, EML1, ENO3, ENPP1, ENTHD1, ENTPD1, EPCIP, EPOR, ERGIC1,
ESM1, ESPN, ESRP2, ESRRA, ETS1, ETV6, EXOC2, EXTL1, F13A1, F2RL1, FAH, FAM107B, FAM114A1, FAM168A, FAM171A1, FAM171A2, FAM20A, FAM32A, FARSB, FAS, FASLG, FASTKD1, FBXL20, FBXO17, FBXO2,
FBXO44, FCMR, FEZ2, FGD1, FGD3, FGF11, FGF16, FHDC1, FHL2, FHL3, FHOD3, FKBP11, FKBP4, FLNC, FLOT1, FNDC3B, FNDC7, FNIP2, FOSL2, FOXC2, FRMD4B, FUT1, FUT4, FXYD1, FXYD4,
FXYD7, GABARAPL1, GABBR1, GABRR2, GAD1, GALC, GALM, GALNT14, GALNT4, GALNT6, GAPDH, GDF11, GDPD5, GEMIN8, GINM1, GIPR, GJA3, GJC2, GLI1, GLIPR2, GLIS1, GLRX, GLRX5, GLT1D1, GMFG,
GNA15, GNAS, GNG2, GNGT2, GNPDA1, GON7, GPLD1, GPR132, GPR15LG, GPR171, GPR174, GPR18, GPR183, GPR52, GPR55, GPR65, GPR68, GPT2, GRAMD1B, GRAMD2B, GRAP2, GRB7, GREB1, GRPEL2, GSN,
GSTK1, GUCA1A, H1-0, H1-8, H3C1, HAAO, HAO1, HCN2, HDAC11, HDHD3, HEBP1, HEMGN, HEMK1, HIF3A, HILPDA, HIP1, HIRA, HLA-DMA, HMCES, HMGA1, HOGA1, HOPX, HORMAD2, HOXD1, HOXD4,
HPCA, HRAS, HRH2, HSCB, HSF4, HTR2A, HVCN1, ICAM1, ID2, IFNGR2, IFNLR1, IFT43, IFT56, IGF2R, IGFBP4, IGFLR1, IGSF8, IKBIP, IKZF1, IKZF3, IL10, IL10RA, IL12RB2, IL13, IL15RA,
IL17A, IL17F, IL17RE, IL1A, IL1B, IL1R1, IL1R2, IL21, IL21R, IL23R, IL24, IL3, IL4, IL6R, IL7R, ILDR1, INHA, INHBA, INKA1, INPP5B, INSL6, INTS6, IPCEF1, IPO5, IQSEC1,
IRAG2, IRAK2, IRF6, ITGA3, ITGA4, ITGA7, ITGA9, ITGB5, ITM2A, ITPK1, ITPR1, ITPRIPL1, ITPRIPL2, IZUMO1R, JMJD7, JPH4, JSRP1, KANK3, KAZN, KCNAB3, KCNF1, KCNJ8, KCNK7, KCNN1, KCTD14,
KDM5B, KIAA0040, KIF1A, KIF21B, KIF3C, KLF7, KLHL26, KLHL5, KLK7, KLK8, KRT18, LAD1, LAMA5, LAMC1, LAPTM4B, LBHD1, LCP1, LDAF1, LDB1, LGALS3, LGALS7, LGALSL, LGI4, LIF, LINGO3,
LIPT1, LPAR6, LRATD2, LRFN1, LRRC25, LRRC3, LRRC32, LRRC42, LRRC8D, LSM1, LSR, LTA, LTB4R, LTBP4, LUM, LURAP1, LY6E, LY6G5B, LY6K, LY75, LYL1, LYSET, LYST, LZTS1, LZTS2,
M1AP, MAF, MAGEE1, MALL, MAML3, MANBA, MAP2K4, MAP2K6, MAP3K12, MAP3K8, MAPK6, MAPT, MARCHF9, MARCKS, MAST1, MATK, MCOLN2, MCOLN3, MCTS2, MED30, METTL23, MEX3A, MEX3C, MFAP3L, MFGE8,
MGARP, MGAT4B, MGST3, MILR1, MINK1, MISP3, MMD, MMP14, MMP17, MMP28, MPP2, MPZL2, MPZL3, MRPL33, MRPL34, MRPL43, MRPL9, MS4A4A, MSI1, MTFP1, MTFR1, MTPAP, MTUS1, MVD, MXI1,
MYADM, MYCBP, MYL6B, MYO1F, MYO1G, MYRF, N4BP1, N4BP2L1, NAA20, NAA25, NACA, NAGS, NCBP2AS2, NCCRP1, NDRG1, NDRG2, NDST1, NDUFB10, NDUFV3, NECTIN2, NEURL1, NEURL3, NFATC2, NFIC, NFKBIB,
NFKBIE, NGF, NIBAN2, NICN1, NIPSNAP1, NKX3-1, NLRC5, NOD2, NOL4L, NOS3, NOVA2, NPAS2, NPEPPS, NPW, NR4A1, NRBP2, NRN1, NRROS, NSG2, NT5DC2, OBSL1, OCLN, ODAPH, OGA, OGFOD3,
OR7C2, OSGIN1, OTUB2, OTULINL, P3H4, P4HA2, PADI3, PALM, PAOX, PARD6G, PARP16, PAWR, PCGF2, PCGF5, PCNX4, PDE11A, PDE1A, PDE3B, PDE4A, PDE4D, PDGFC, PDGFRA, PDGFRL, PDK2, PDLIM4,
PECAM1, PEG10, PELI1, PGAM1, PGPEP1, PHAF1, PHF12, PHLDB1, PHLDB3, PI4K2B, PIANP, PICALM, PIGQ, PIK3AP1, PIK3C2B, PIK3R2, PIK3R6, PIP5K1A, PITHD1, PKIA, PKM, PKP2, PLAG1, PLAUR, PLCD3,
PLCG2, PLCH2, PLEKHA2, PLEKHA7, PLEKHF1, PLEKHF2, PLEKHO1, PLIN2, PLPBP, PLPP2, PLXNB2, POLD4, POLR1B, POLR1D, POLR1H, PORCN, POU5F1, PPARGC1B, PPDPF, PPM1K, PPP1R13L, PPP1R14C, PPP1R16B, PPP1R9B, PPP2CA,
PRADC1, PRELID2, PRIMPOL, PRKCB, PRKCD, PRKCH, PRKCQ, PROCR, PROKR1, PROSER2, PRRT1, PRRX1, PRSS22, PRSS50, PRTN3, PTCH1, PTCRA, PTGES, PTGFRN, PTH1R, PTK2B, PTMS, PTPN3, PTPN5, PTPN6,
PTPRF, PURB, PYGL, QRICH2, RAB11FIP4, RAB26, RAB27A, RAB34, RAB4A, RAB5IF, RABGAP1L, RAD52, RAMP3, RANGRF, RAP1B, RAPGEF5, RARG, RASA3, RASD2, RASGRP2, RASL11A, RASSF5, RBL2, RBM12B, RBM38,
RBM4, RBP1, RBPJ, RCN3, RCOR2, RCSD1, REM2, RENBP, RFLNB, RFX8, RGS1, RGS16, RGS3, RGS8, RGS9, RHOC, RIDA, RILPL1, RILPL2, RIN3, RIPK4, RND2, RNF145, RNF222, RNMT,
RORA, RORC, RPL14, RPL21, RPL24, RPL26, RPL28, RPL38, RPL6, RPS10, RPS25, RRAGD, RRAS, RRP9, RTN2, RTN4RL1, RTN4RL2, RUNDC3B, RUNX2, RUNX3, S100A10, S1PR3, SACK1G, SAPCD1, SAR1B,
SATB1, SCARB1, SCN5A, SDC1, SDCBP2, SDHAF1, SEC16B, SELENOM, SELPLG, SEMA4G, SEMA6B, SEMA6D, SEMA7A, SEPTIN4, SEPTIN5, SEPTIN9, SERF1B, SERPIND1, SERPINF1, SERTAD3, SESTD1, SETD7, SGCE, SGCG, SH2B2,
SH2D1A, SH3GL3, SH3PXD2A, SHROOM3, SIDT1, SIK1, SIK3, SINHCAF, SIX4, SLA, SLAMF1, SLAMF6, SLC12A1, SLC18A1, SLC19A2, SLC25A12, SLC25A15, SLC25A23, SLC25A30, SLC25A37, SLC25A41, SLC26A11, SLC29A2, SLC2A3, SLC30A2,
SLC32A1, SLC35D3, SLC35F2, SLC35G6, SLC39A14, SLC43A2, SLC46A1, SLC4A8, SLC5A11, SLC6A6, SLC8B1, SLC9A2, SLCO4A1, SLIRP, SLX1A, SMIM10L2A, SMIM13, SMIM36, SMO, SMOX, SMPDL3A, SNRPG, SNX21, SNX24, SNX8,
SOD2, SORD, SOX12, SOX5, SPATA13, SPATS2, SPECC1, SPINT1, SPIRE1, SPMAP1, SPRED2, SPRED3, SRF, SRGAP1, SRGAP3, SRGN, SRSF9, SSH1, ST6GAL1, ST6GALNAC3, ST6GALNAC6, ST8SIA1, STAC2, STAMBPL1, STAP1,
STARD10, STARD8, STAT4, STBD1, STK17B, STON1, SUCLG1, SUPT4H1, SVIL, SYCE2, SYDE2, SYNGR1, SYNGR3, SYT17, SYT5, SYT7, SYTL3, TACSTD2, TAGAP, TATDN1, TATDN2, TBC1D22B, TBKBP1, TBL1XR1, TBX21,
TCF24, TCF7, TCP1, TCP11L2, TEAD3, TESC, TESPA1, TFF1, TFR2, TG, TGFBR2, TGFBR3, TGM1, TGM2, THEMIS, THUMPD2, TICAM1, TIGIT, TIMP1, TINAGL1, TIRAP, TLE3, TLE6, TLR2, TMBIM1,
TMBIM4, TMEFF1, TMEM120B, TMEM125, TMEM126A, TMEM132A, TMEM151B, TMEM200B, TMEM243, TMEM35A, TMEM40, TMEM45A, TMEM63A, TMEM82, TMEM95, TMPRSS3, TMSB10, TMSB4X, TNFRSF10B, TNFRSF1B, TNFRSF21, TNFRSF9, TNFSF14, TNNI1, TNRC6B,
TNS1, TNS4, TOMM20, TOR1AIP2, TOX2, TP53INP1, TPBG, TPM2, TRAF4, TRAF5, TREML2, TREX1, TRIAP1, TRIB1, TRIM8, TRIP10, TRMT2B, TRO, TSC22D3, TSPAN2, TSPAN3, TSPAN4, TSPAN6, TSPYL4, TTYH1,
TUBA8, TUBB6, TXK, TXNIP, TXNRD3, UBALD2, UBASH3A, UBASH3B, UBE2B, UBE2D2, UBE2G1, UGCG, UNC119, UNC119B, UNC13C, UPB1, UPP1, UQCRFS1, UQCRH, USP38, USP46, UTF1, UTP4, VASH1, VAT1L,
VAX2, VDAC1, VDAC2, VDR, VILL, VIPR1, VPS37B, VPS54, VSIG10, VWA1, WDCP, WDR91, WIPF1, WIPI1, WWC2, XKRX, XTBD1, YBX2, YY1, ZBTB2, ZBTB25, ZBTB32, ZBTB46, ZCCHC3, ZFAND1,
ZFAND3, ZIC5, ZNF217, ZNF239, ZNF280B, ZNF296, ZNF316, ZNF358, ZNF365, ZNF516, ZNF566, ZNF575, ZNF618, ZNF768, ZYX
